Organism: Homo sapiens
Source: Enrichr library L1000 Kinase and GPCR Perturbations
Set type: genes differentially expressed after knockdown, knockout, mutation or overexpression of the named gene
Resource: https://clue.io/

Up-regulated or higher (300):
TK2, TMEM40, COPS2, NAAA, STEEP1, CEP63, PIGB, CYP2C18, KRT38, RPS23, NME8, HS6ST1, NPY6RP, COMMD10, NECAP1, IL17A, GLRX3, PARD6B, CLCN1, NOX3, MRPL44, BLTP1, ACP1, HAS1, ALX3,
E4F1, RPL23A, MYCNOS, LINC01565, LGALS14, PARG, GRK2, AGA, DEF6, KRT33B, ST3GAL5, MUL1, PPP2R5A, RINT1, LHX1, GRK1, TRGV5, IRS4, DET1, ZNF274, COPB2, TRIT1, IL36G, LOC388796, DYNLT3,
UPK1B, MYT1, SHOX, FBXO11, DMAC2, MC2R, KIF25, PAPPA, SLC39A9, GPR32, SLC16A8, NDUFA1, GPR27, SELPLG, AGER, PSG1, SSX3, DYRK3, TLX2, PTTG1, COIL, ARFIP2, ARR3, ASB7, NPR2,
ADRB3, GLP1R, HNF4A, PAPOLA, SCO2, KIF25-AS1, ZNF236, BICD2, KLHL1, LY6G6E, CRNN, BNIP3, TRPC2, URB1, SPOUT1, NPY2R, OR10H1, MOS, OCLM, RBMS2, MRPL39, XAB2, TWF1, ARAP1, ABCD1,
MRPL13, DSPP, TSFM, DDX18, ESPN, SLC1A4, KCNIP1, AARSD1, MTERF4, SCFD1, COPS8, RPLP1, PRMT8, MRPL20, HAP1, UQCRQ, TNF, AAGAB, LIN7C, NUDT9, GRM1, KIAA1654, NUCB2, RAD23B, C12orf43,
ANKRD34C, LPCAT3, F2RL3, CNTN5, FLRT1, NTF3, GFRA4, HS3ST3B1, TAAR5, MXD1, MLLT10, GP6, NOL12, TMEM208, SRGAP3, ARK2N, EEF1A1, IDUA, GJA9, PEX13, MYT1L, LOC100131510, GRIK2, APOBEC3F, WNT16,
NDUFA6, SEPTIN7, NPHP1, NDUFA2, ABCF3, PIGA, HEMK1, HARS1, BAHD1, EYA3, LOC220077, RPL7A, FAM90A1, SLC8A1, SH3GL3, RPL41, PSG9, DEPDC5, CYP11A1, PUM3, RFX3, SDF2, FMO6P, SDR39U1, DAP3,
LOC100507284, ARFGEF2, LRRC40, CDC25C, ZSCAN2, AKAP8, OLIG2, FSCN2, GARRE1, TRPV5, PRPF18, LOC646934, MTRF1L, UBXN1, PAX3, THTPA, FBXO22, LOC100130331, FAM66D, MICALL1, WNT8B, VPS45, ID2B, PEX7, NLRP1,
AGL, PDE11A, ZFHX2, ATP6AP2, TUBGCP2, BNIP1, DUX4L8, GNRHR, SH3BP5, RPL32, RPLP0, CCT8L2, SYNGR1, PRR5L, FAM204A, EEA1, PDS5A, SLC7A2, SLCO2B1, DPH5, SRSF10, UQCRC2, DCTN3, EYA2, STAG3L4,
PUS3, EXTL1, RTCA, GALR2, RAB6A, CINP, HOXD13, YTHDC1, RAD52, PSG7, RPL39, MRPL46, FARS2, LRRC37BP1, ACOX2, RWDD1, OR7E24, RPS3A, COX7A2, SAR1B, SLC13A2, IK, KRT37, PECR, CASP9,
DNAH3, IMP3, PTGDR2, FLJ20712, QSER1, RPGR, HMGCL, DDI2, C2CD2, ARNT, PIGK, DOT1L, MRPS28, TMEM248, STRN3, OR51E2, ZNF839, BLVRA, PSG2, RPL13, CLPX, KIAA1549L, MPC2, HSD3B2, ACAP2,
FASTKD2, MCAT, ZNF226, RPS18, PURA, MPHOSPH6, TUB, NDUFV2, NUDT2, XPA, RNASEL, ATXN7L1, CHRNB4, SLC6A11, PIWIL2, PMM1, CLCN3, USE1, SSTR1, FEZ2, KRT85, RENBP, NFIX, ADPRM, IFT54

Down-regulated or lower (300):
ACD ACE ACSBG2 ACTA1 ADAM12 ADAP1 ADRA1A AGAP2 AGPAT4 AGRN AIRE AKAP5 ALKBH4 ALPP ANKLE2 APBB1 ARIH2 AVPR1A B3GALT1 BMP10 BPTF BPY2 BRCA2 BRD3OS BRD7P3
BRSK2 BTC C13ORF41 C3orf18 C3orf36 C8orf44 CACNA1C CACTIN CAPN6 CATSPERG CCDC198 CCDC9 CD6 CD8B CDIPT CDK4 CDKN2A-AS1 CEACAM21 CHD4 CHRM5 CILK1 CLDN14 CNDP2 CNOT3 CNOT4
COL10A1 COL19A1 COL4A3 CR1 CREB1 CREBBP CSN2 CSNK1G2 CSPP1 CTCF CXCR4 CYB561 CYP2C19 CYP2U1 CYP4A22 DBN1 DCAF8 DCLK2 DELEC1 DGCR8 DHRS12 DLGAP1 DLX4 DMC1 DMWD
DMXL1 DNAJC16 DNPEP DPYS DVL3 ECH1 EFCC1 EHD4 EHMT2 EIF3B EPB41L4A EPOR ERBB3 ERBIN FAM86B1 FGF18 FGR FOXC2 FOXD3 FOXL1 FZD2 GABRA3 GABRG3 GABRQ GIPR
GJA5 GLP2R GLRA1 GNB5 GON4L GPR3 GPX4 GRAP2 GRIN2B GRM7 GTF3C1 GUCA1A H1-1 H2AP H2BC12 H2BC12L H2BC15 HCRTR1 HDGF HMG20B HNF1B HOXB8 HOXD9 HSD17B3 HTR1D
HTR3B IARS2 IFNA1 IFNAR2 INPP4A INTS14 INTS15 IQCE IRGQ ITGAM JPT2 KANSL1L KCNA6 KCNC4 KCNH6 KIAA0509 KNOP1 KRT8P12 KRTAP5-9 LGALS13 LHCGR LINC01558 LMNB1 LOC100507164 LOC100507619
LPAR2 LRP6 MAPK11 MAST2 MAT2A MAU2 MBD3 MBTD1 MCM6 MED13 MED16 MELTF METTL13 METTL2B MICU1 MRPS27 MSI1 MYBPH MYRF NANOG NCOR1 NHERF2 NLRP2 NOCT NPFF
NR2F6 NRXN2 NUDCD3 NUDT7 NUP153 NUSAP1 OLAH OPRPN OR10H2 OR1F2P OR2J2 OR3A1 OR7A10 P2RX3 PAK1 PAK6 PARP1 PARP6 PATZ1 PBRM1 PDK2 PDPK1 PFKL PITPNM3 PLLP
PLSCR2 PLXNB1 POLR2E POLRMT PPARA PPEF1 PPIL6 PPP2R1A PRDM16 PREX2 PRKCI PRKG1 PRR7 PSMB6 PSMD2 PTPN21 PUF60 RAMP2 RAP2B RASA3 RBM25 RCC1L RFC5 RGS9 RHOBTB1
RIPOR1 RNF2 RNPS1 RPGRIP1L S1PR5 SARDH SBSPON SCRT1 SEMA3D SEMG1 SEMG2 SEZ6L SH3PXD2A SLC2A4 SLC34A1 SLIT1 SMC1A SMG1 SMG7 SMG7-AS1 SNAPC4 SORBS3 SOX1 SP2 SP3P
SPAG11B SPATA6L SPIN1 SPMAP2 SPPL2B SPRED2 SRRM2 STX2 SYDE1 TACR1 TBX2 TCF3 TECPR2 TGFB1 TGFBRAP1 TIA1 TMEM140 TMEM70 TNNI3 TNPO2 TONSL TRAM2 TRMT1L TSSK1B TUBA3C
TUBGCP4 TULP2 UBA1 UBB UBQLN4 UCP3 UIMC1 ULK4 UNC45A USP22 USP34 USP49 VAV2 VSIG10 WDR18 WNK1 WWC2 YIPF4 ZCCHC14 ZNF221 ZNF440 ZNF609 ZNF778 ZNF81 ZWINT

Gene list: MAP3K1 knockdown 96h MCF7
